Organism: Homo sapiens
Source: Harmonizome dataset NIBR DRUG-seq U2OS MoA Box Gene Expression Profiles
Set type: drug perturbation
Association: gene-drug perturbation associations by differential expression of gene following drug perturbation
Measurement: gene expression by RNA-seq

Increased expression (3):
- CSNK2B (casein kinase 2 beta)
- SERP1 (stress associated endoplasmic reticulum protein 1)
- TIMM8B (translocase of inner mitochondrial membrane 8 homolog B)

Decreased expression (3):
MAGED1, CCDC47, ARF6

Set: AB-83-EW00_10uM
Dose=10uM, 1,3-Dipropyl-7-methylxanthine (Novartis, 161713)
Link: https://pubchem.ncbi.nlm.nih.gov/compound/161713
